Striatum RNA M13 Module (Salmon) PMID26900923
Mus musculus, Enrichr library HDSigDB Mouse 2021

Study: PMID:26900923
Set type: gene signatures collected for Huntington's disease research
Resource: https://www.hdinhd.org/

Genes (608):
Aaas, Abcb8, Abhd14b, Abhd18, Abraxas1, Accs, Accsl, Acot6, Acr, Acsl1, Acsm3, Adamts16, Adamts20, Agbl2, Agbl3, Agbl5, Ahr, Aim2, Aldh1b1, Aldh3b1, Alg6, Alkbh3, Alox12, Alpl, Ammecr1,
Ankrd16, Ankrd28, Ano6, Ap5b1, Apbb1ip, Apcdd1, Aph1b, Aptx, Arhgef33, Armc10, Armcx5, Armh3, Asb14, Atad5, Atp13a5, Atp8b1, Axin2, B4galnt3, B9d1, Bahcc1, Bbs10, Bcl2l11, Bcl7a, Bend3, Bend5,
Best1, Bin3, Blm, Bmf, Brca2, Brd2, Brd8, Brme1, Btf3l4, Btg2, Camkmt, Carf, Casp7, Casp9, Cbr4, Cbx2, Cc2d1b, Ccdc116, Ccdc125, Ccdc14, Ccdc142, Ccdc17, Ccdc183, Ccdc57, Ccdc62,
Ccz1, Cd180, Cd276, Cd2ap, Cd33, Cd46, Cdc14b, Cdnf, Cdon, Cep70, Cep72, Cetn3, Cfap74, Cgas, Chaf1a, Chchd2l2, Chic2, Chid1, Chrac1, Chst12, Cirbp, Clcc1, Cldn20, Cldn23, Clec14a,
Clec2f, Cln6, Cmpk2, Cntn3, Coa7, Cog2, Col17a1, Col19a1, Commd8, Cpne1, Cpxm1, Cr2, Crb3, Creb5, Ctbs, Cwc27, Cwf19l2, Cx3cr1, Dars2, Dcaf17, Dclre1a, Dclre1c, Dcp1b, Dcst1, Ddhd2,
Ddias, Ddx59, Dele1, Dennd10, Dennd2c, Denr, Dffb, Dnaaf19, Dnaaf4, Dnajb3, Dnajc10, Dph5, Dpm1, Dtd2, Dtwd2, Dus4l, Dusp16, Dusp22, Edn1, Eef1akmt2, Efcab7, Egf, Ehhadh, Eif2a, Eif2b3,
Eif4b, Eif5, Elmo3, Elovl2, Elp6, Emilin3, Endov, Entpd3, Eny2, Ephb1, Ercc6l2, Etfrf1, Evpl, Exo5, Fam135a, Fam181a, Fam228b, Fam76b, Fam89a, Fan1, Fanci, Fbn1, Fbxl20, Fbxl4, Fbxo16,
Fbxo32, Fbxo48, Fbxo5, Fbxo8, Fech, Fgf23, Filip1, Flad1, Fnbp4, Fndc10l, Folr2, Fos, Foxred1, Foxred2, Fpgs, Fra10ac1, Frat1, Frmd4b, Fubp3, Fut10, Gabpb2, Galc, Galnt5, Ganc, Gas2l3,
Gcnt1, Gfpt2, Gid8, Gin1, Gk5, Glb1l, Golga5, Gp1ba, Gp5, Gpr137b, Gpr157, Gpr84, Grem1, Gsta13, Gstz1, Gtf2a1, Gtf2a2, Gtpbp10, Gzmk, H6pd, Haus1, Haus2, Haus5, Haus6, Hddc2,
Hdgfl3, Helb, Hemk2, Heyl, Hid1, Hilpda, Hlcs, Hmgxb4, Hpgds, Hscb, Htr5a, Ido2, Ifnar2, Ift46, Ighmbp2, Ikbip, Ikzf4, Il20rb, Ing5, Irak1, Irf6, Itgb3, Itgb3bp, Itk, Izumo4,
Jrk, Kctd18, Kdm4d, Kif15, Kif18a, Kif24, Klhl10, Klhl35, Klhl36, Klhl6, Klkb1, Krt26, Krt77, Ky, Lacc1, Lactb2, Lage3, Lca5l, Lck, Ldlr, Lias, Lin54, Liph, Lmcd1, Lpar6,
Lpcat3, Lrrc28, Lrrc39, Lrrc56, Lrrc8d, Lrrcc1, Luc7l2, Lyrm9, Mab21l3, Malt1, Mamstr, Mansc1, Maoa, Map3k21, Marveld1, Mbip, Mcat, Mccc2, Mcm2, Mcm8, Mcm9, Meltf, Mesp2, Mettl14, Mettl25,
Mex3b, Mical1, Micall2, Minar2, Mir138-2, Mlh1, Mlst8, Mmab, Mmp11, Mms19, Mmut, Mob3c, Mocs1, Morn1, Mpg, Mplkipl1, Mr1, Mrln, Mrnip, Mtbp, Mtf2, Mthfr, Mtrf1, Myadml2, Mybpc2,
Myct1, Mylip, Naga, Naglu, Nanos2, Nanos3, Napsa, Ncapg2, Ncmap, Ndnf, Ndst2, Neil2, Nemp1, Nemp2, Neurl2, Neurl3, Ninl, Nkapl, Nphp3, Nprl3, Nsl1, Nsun3, Nsun6, Nt5dc1, Nudt16,
Nup210, Nxpe4, Ofd1, Ogg1, Opalin, Opn4, Orc3, Osgepl1, Ovol1, Oxsm, P2ry13, Pafah2, Palb2, Parl, Parn, Pcgf2, Pcyox1, Pdgfrb, Pecr, Perp, Pex3, Pfkfb2, Pfn4, Phf12, Phf7,
Pias3, Pigh, Pigm, Pigw, Pik3cg, Pik3ip1, Pkd1l3, Pla2g4d, Pla2g4e, Plag1, Plagl2, Plcd3, Pld6, Plek, Plekhh3, Plscr3, Pm20d2, Pnma1, Pold4, Pole, Poli, Polm, Polq, Pop4, Pou2f2,
Pou3f2, Ppihl, Ppt1, Prc1, Primpol, Prkaa1, Prkab1, Prnd, Prorp, Prrt4, Psd4, Pskh1, Psmb9, Psmf1, Ptpn6, Pus10, Pus7l, Pxmp4, Qtgal, Rab33a, Rab34, Rab3d, Rab42, Rabl3, Rars2,
Rassf7, Rassf9, Rbak, Rbbp6, Rbl1, Rbm26, Rbm33, Rbmx2, Rccd1, Rcor2, Reck, Rfc3, Rfesd, Rft1, Rfx5, Ribc1, Riok2, Ripk2, Rpap2, Rpap3, Rsad1, Rtel1, Rubcnl, Rufy1, Rwdd3,
Samsn1, Scpep1, Scyl3, Sdhaf1, Sdr42e1, Selenov, Sema4c, Sephs1, Sephs2, Septin10, Serinc4, Serinc5, Setdb2, Sft2d3, Shpk, Sirt5, Skida1, Slamf9, Slc16a4, Slc17a9, Slc19a1, Slc20a1, Slc24a5, Slc25a30, Slc25a35,
Slc25a40, Slc25a47, Slc35a1, Slc35b3, Slc35f2, Slc37a1, Slc38a4, Slc39a8, Slc40a1, Slc44a2, Slc67a2, Slc6a12, Slc9a8, Slco5a1, Snapin, Sorcs1, Sox1, Sox12, Sox9, Sp1, Sp100, Sp2, Sp4, Spaca6, Spata24,
Spata7, Spats1, Specc1l, Spry1, Srsf5, Ssr3, Stat5a, Stom, Strada, Stx17, Stx2, Stx3, Sugp1, Supv3l1, Tab1, Tacc3, Tap1, Tarbp2, Tbc1d7, Tceanc, Tcf19, Tcta, Tek, Tex35, Tfap4,
Tfrc, Tgfb2, Tgfbr2, Tgif2, Them4, Thpo, Thtpa, Tinf2, Tipin, Tk2, Tmem135, Tmem17, Tmem175, Tmem18, Tmem186, Tmem198b, Tmem203, Tmem209, Tmem220, Tmem266, Tmem53, Tmem80, Tmem86a, Tmprss11a, Tnfaip3,
Tnfrsf9, Tnfsf10, Tnip2, Tnni1, Tnrc6c, Tob1, Traf3ip2, Trdmt1, Trim13, Trim24, Trim45, Trim68, Trmt13, Trmu, Trpv3, Trpv4, Trub1, Tsacc, Ttc38, Ttc5, Ttll13, Tut4, Tyw3, Ubox5, Ucp3,
Uevld, Ufd1, Ufl1, Uggt2, Uimc1, Ulk4, Unk, Usp35, Usp40, Uvssa, Vmac, Vsig10, Vstm5, Wdhd1, Wdr11, Wdr5b, Wdr73, Xpa, Xpc, Xrcc3, Zbtb22, Zbtb25, Zc3h6, Zcchc4, Zfand1,
Zfand4, Zfp28, Zkscan2, Zkscan3, Zmat1, Zmynd12, Zranb2, Zscan12
